Organism: Homo sapiens
Source: Harmonizome dataset CMAP Signatures of Differentially Expressed Genes for Small Molecules
Set type: small molecule perturbation
Association: gene-small molecule associations by differential expression of gene following small molecule perturbation
Measurement: gene expression by microarray

Increased expression (99):
ABCA2 AKAP8L ALS2CL ANXA1 APOE ARAP1 ASAP3 ATF3 BBS9 BHLHE40 BORCS6 C1orf54 CA4 CDK14 CEACAM6 CHAC1 CHKB CLCN7 CLSTN3 COL11A2 CSNK1G1 CXCR4 DDIT3 DDIT4 DDX60
DNAJB12 DSTYK DUSP10 EFNA1 EGR1 EHD2 FAM204A FGD1 FILIP1L FOS FSCN1 GADD45A GRM1 H2BC11 HAP1 HBEGF HCAR3 HERC5 IFIT1 IFIT2 ING4 INHBE IRAK3 ISG20 ITM2C
JUN JUNB KLF2 LRRC14 LRRC37A3 LTB MAFF MFAP3L MMP19 MT1F NBR2 NFATC1 NUPR1 OASL OPRPN PAICS PDCD6 PHLDA1 PI4K2A PIGQ PLD1 PLXND1 PMAIP1 PPARD PSG1
RIGI RND1 RNF19B SLC12A4 SLC16A5 SLC1A4 SLC24A1 SLC7A11 SLC9A7 ST3GAL5 TAOK2 TBX6 TESPA1 TGM2 TK2 TLR2 TMPRSS2 TNFAIP3 TRAF3IP3 TYR WDR19 WDR55 ZNF446 ZSWIM1

Decreased expression (99):
SKIC2 PGBD5 RASSF8 PADI1 IFI6 GIT1 HOXC8 FRS2 GASK1B PCDH12 FBRS ACAD10 CBX8 TBX19 SPAG4 LIME1 RHPN1-AS1 CORO7 MAGI1 USP36 GCNT1 KCNK15 TMEM120B STAG3 F2R
IDI2-AS1 ZNF586 KCNMB4 SLIT2 CHST10 SLC68A1 RPGR SNAPC2 SYMPK XRCC3 PICK1 SDC3 CTNNBIP1 ZNF623 SMCO4 MAGEF1 KCNF1 DLEU2 H1-3 ARC ANXA2P3 LCP1 TUBA3C LRP5L HPN
CXCL12 PPT2 CCDC134 YY2 CRYBB2P1 MED9 ZNF770 PCOLCE2 RSPH14 GAMT ADGRG2 PHC1 NPY1R LGALS4 ZNF480 SPAG7 SLC6A14 FOXC1 MAST3 NUP62CL USP19 NUS1P3 VCPIP1 C19orf73 PDZK1
HOXC10 MYL5 ETAA1 STMN3 HIRA FAM184A TEAD1 FAM86C1P CGA LRRC61 SLC8B1 SUV39H2 AKAP12 ERN2 GATA4 SERPINE2 ARHGEF6 HNRNPA3P1 SPRR2B ZNF442 STIM1 AXIN1 MRPL44 RHBG

Gene set: tamoxifen-6768
